# CRCGN015_MCF10A_48H:O15

Organism: Homo sapiens
Source: Harmonizome dataset Carcinogenome Chemical Perturbation Carcinogenicity Signatures
Set type: small molecule perturbation
Association: gene-small molecule perturbation associations by differential expression of gene following small molecule perturbation
Measurement: gene expression by L1000 assay

catechol 10.99 um perturbation at 48 h in MCF10A (Carcinogenome)

Increased expression (47):
PRKCQ, ADO, GRWD1, ABHD6, ZNF26, TYRP1, DNASE1L3, PFKL, CLIP2, NRBF2, POLR2D, ZBTB11, PRR5L, EXD2, RCOR1, F2R, GATA2, TP53TG5, UBE2G2, TMEM267, PPM1D, TYR, HTD2, MSL2, WDR33,
GOT2, USP6, PAXBP1, CEP57, GYS1, GTF2E1, CD99, AGPAT3, MTMR6, SLC25A11, CHAC1, POLR2M, TSPAN8, GATD3, POLG2, DET1, GTF2F2, TRAPPC10, UPF3B, ZBTB10, FLG, RAB17

Decreased expression (40):
- KRT14 (keratin 14)
- MT2A (metallothionein 2A)
- TM9SF3 (transmembrane 9 superfamily member 3)
- S100A6 (S100 calcium binding protein A6)
- VSIG4 (V-set and immunoglobulin domain containing 4)
- RBM34 (RNA binding motif protein 34)
- MT1X (metallothionein 1X)
- LMO3 (LIM domain only 3)
- MGP (matrix Gla protein)
- IFRD2 (interferon related developmental regulator 2)
- REXO2 (RNA exonuclease 2)
- COPS5 (COP9 signalosome subunit 5)
- TRPS1 (transcriptional repressor GATA binding 1)
- GBP2 (guanylate binding protein 2)
- ELF5 (E74 like ETS transcription factor 5)
- NME3 (NME/NM23 nucleoside diphosphate kinase 3)
- LPAR6 (lysophosphatidic acid receptor 6)
- GRIA2 (glutamate ionotropic receptor AMPA type subunit 2)
- ANTKMT (adenine nucleotide translocase lysine methyltransferase)
- TOMM20 (translocase of outer mitochondrial membrane 20)
- SNTB2 (syntrophin beta 2)
- FCGR2A (Fc gamma receptor IIa)
- COX7A2L (cytochrome c oxidase subunit 7A2 like)
- DLX5 (distal-less homeobox 5)
- ADAM9 (ADAM metallopeptidase domain 9)
- DLGAP3 (DLG associated protein 3)
- RND3 (Rho family GTPase 3)
- SOD2 (superoxide dismutase 2)
- TDP2 (tyrosyl-DNA phosphodiesterase 2)
- TBCE (tubulin folding cofactor E)
- VPS54 (VPS54 subunit of GARP complex)
- CHST2 (carbohydrate sulfotransferase 2)
- PALMD (palmdelphin)
- YIPF3 (Yip1 domain family member 3)
- TUBG2 (tubulin gamma 2)
- PCSK1N (proprotein convertase subtilisin/kexin type 1 inhibitor)
- SIGLEC1 (sialic acid binding Ig like lectin 1)
- TMED1 (transmembrane p24 trafficking protein 1)
- ACP2 (acid phosphatase 2, lysosomal)
- SIX3 (SIX homeobox 3)
